Set: LJP008 HCC515 24H-methylstat-10
Species: Homo sapiens
Database: Enrichr library LINCS L1000 Chem Pert
Set type: genes differentially expressed after treatment with a drug or compound
Resource: https://clue.io/

Up-regulated or higher (161):
AHNAK, ALOX5AP, AMDHD2, AOC1, ARHGEF2, ARL8B, ARMCX3, ARMCX6, ASXL2, ATF4, ATP6V0C, ATP6V1B2, BASP1, BHLHE41, BNIP3, BNIP3L, CALML5, CAPG, CASP7, CCDC92, CD55, CDKN1A, CEBPA, CEBPG, CFD,
CGRRF1, CHST15, COL6A2, CRISPLD2, CSTB, CTSA, CTSB, CTSD, CTSL, CXCL8, CYB5R1, CYP1B1, DDIT3, DEFB1, DNAJB2, DSC2, DUSP1, DUSP3, DUSP5, EGFR, ENO2, EVI2A, EVI2B, FOSL1, FOXO3,
GAB2, GALE, GALNT6, GBA1LP, GFOD1, GNPDA1, GRN, H1-0, HERPUD1, IDS, IER5, IGHA1, IGKV1-5, IGKV4-1, IL1R2, IL6R, INHBA, ISG20, JMJD6, JOSD1, KLF6, KLHL24, KLK11, KRAS, KRT14,
KRT6B, LAMB3, LAMP1, LAMP2, LCN2, LDLR, LEPROT, LHFPL2, LMNA, LY96, MAN1A1, MAP1B, MAP1LC3B, MAP4K4, MAPK13, MARCKS, MICALL1, MVP, MXI1, NDRG1, NEU1, NFE2L1, NIBAN1, NPC1, NPC2,
NRBF2, OPTN, P2RX4, P4HA2, PDZK1IP1, PEA15, PI3, PLA2G15, PLAU, PLIN2, PNMA1, PPP1R15A, PRSS8, PTP4A2, PTX3, RHOB, RHOF, RIOK3, RNMT, RRAGC, RTN4, RUNX3, S100A11, S100A12, S100A2,
S100A7, SAT1, SCD, SDC4, SDCBP, SERPINB2, SERTAD2, SFN, SKAP2, SLC16A6, SLC7A11, SOWAHC, SOX9, SPAG9, SPINT1, SPRR2B, SQSTM1, TBC1D2, TFG, TM4SF1, TMBIM6, TNIP1, TPP1, TSC22D3, TUBB2A,
TUFT1, TXNIP, TXNRD1, TYMP, UAP1L1, UCHL1, UPP1, VAT1, WIPI1, YBX3, YWHAB

Down-regulated or lower (145):
GJA1, IDO1, ALDH1A1, CCL2, FGA, GINS1, SUV39H1, ITGA4, MCM2, SKP2, GBP1, IL33, CDK1, HSPD1, ATP1B1, SMC4, RFC3, TPM1, MCM3, FGG, POSTN, COL3A1, EZH2, PAICS, CXCL11,
PLK1, PBX1, GZMB, CCNB2, GRB14, ZWINT, PLOD2, YWHAE, TPD52L1, MGP, TRIM2, PON3, BLNK, EIF5A, FANCI, DUT, RHOBTB3, TOP2A, TF, LUM, DMD, DHFR, GINS2, MCM4, DKK3,
NTS, MCM7, CHEK2, PPP1R3C, SERPINA6, MYO5C, COL4A5, CDK2, RRM2, ZBTB20, HELLS, CDC25A, CFI, PRKAR2B, CCNA2, FHL1, PRAME, NPY1R, SSX2IP, CPB1, ACKR3, CD24, PCNA, H4C3, TCF4,
CALD1, CCN1, PCLAF, CCND2, VRK1, PTTG1, BIRC5, PLA2G2A, NEDD9, NEB, IGFBP7, SNHG14, POLE2, ALB, COL4A6, CCND3, C4BPA, BCHE, CD38, APOH, TSPAN13, COBLL1, MCAM, TMT1A, RGS2,
KIF20A, PDGFRA, TMEM47, CCT2, COL4A3, TRIM22, CUL1, ADH1B, MCM5, TIMELESS, COL1A2, TRIP13, COL4A1, YKT6, TMEM97, PDHB, NAT1, ROBO1, H2AX, TNFSF10, MYCBP, NR2F2, CDC20, TYMS, SCD5,
CENPU, CCND1, PLS1, EFEMP1, CXCL9, NEBL, C1QBP, TNC, FGB, LIG1, C7, DLK1, FEN1, CXCL10, MXRA5, RRM1, MTHFD1, SPARC, IGFBP5, PTPN13
